Gene list: Stat1 KO mouse GSE38375 sample 2476
Species: Mus musculus
Database: Enrichr library Gene Perturbations from GEO
Study: GSE38375
Set type: genes differentially expressed after knockdown, knockout, mutation or overexpression of the named gene
Resource: http://www.ncbi.nlm.nih.gov/geo/

Up-regulated or higher (285):
Setx, Pnn, Tbc1d10c, Rpl11, LOC100503297, Tcl1b3, Setd1b, Bach2, Sesn1, Hnrnpm, Pou6f1, Jund, Lat, Cnih1, Rps23, Adgre5, Gm19579, Actb, C230085N15Rik, Fyb1, Psap, Rpa1, Lgmn, Twf2, Cd52,
Lncpint, Rnf125, Rps18-ps6, Entrep3, St8sia1, Ppp1r21, Igfbp4, Rps10, Usp28, Rpl10a, Crlf3, Eef1g, Cd84, Rps12, Rplp2, Tmsb4x, G3bp2, Neat1, Hmgn1, Rpl23a, Slc44a2, Ctsw, Rsrp1, Ino80, Akna,
Rpl12, Hnrnpk, Oga, Tmem71, Mrtfa, Tdrp, Amd1, Hnrnpab, Ero1a, Cnot6, Rps21, Rps27a, Myl12b, Als2cl, Tomm20, Adcy7, Cdk19, Pisd-ps3, Bpgm, Klhl6, Gm4076, 3930401B19Rik, Itga6, Rps29, Dipk1a,
Sh3kbp1, Mat2b, BC094435, Rpl13a, Nap1l1, Sfi1, Eif3k, Rps7, Ntmt1, Add3, Peli1, Cd47, Rpl37a, Igkv6-23, Tcf7, Rras2, Rps18, Gm5805, A430108E01RIK, S1pr1, Smc4, Retreg1, Arl4c, Frmd8, Rpl21,
Tff1, Pom121, Rpl39, Rpsa, Gm3150, Actn1, Pisd-ps1, Matr3, Cd5, Rpl17, Nup210, Eif2s3x, Prex1, Itm2b, Fam13b, Jak1, Ctbp1, Eeig1, GM20253, 1200016E24RIK, Hmgb1, Grk6, Malat1, Cyrib, Klf2,
Ypel3, 6820431F20Rik, Il6ra, Hmgn2-ps1, Tspan13, Pde2a, Golm1, Eef1b2, Ank, Selplg, Mtm1, Ndrg3, Gsk3a, Eif4g2, Setd3, Ndufv3, Rpl27, Ice1, Eif4a2, Eif3i, Btg1, Gm7536, Gm12191, Lbr, Cdc14b,
Evl, Rpl3, Hnrnpa3, Actg1, Fam3c, Rhoa, Anp32a, Pdlim4, LOC100503055, Gstp1, Set, Rnf145, A130040M12Rik, Rassf5, Rgs10, Cd6, Cnn2, Bcl11b, Rpl37rt, Ss18, Ets1, Rpl27a, Gdi2, 5830453J16Rik, Add1,
Tes, Cd55, Arpc5, Il7r, Stk38, Snx2, Appl2, Tcra, Cotl1, Hnrnpul1, Rpl7, Ski, Ywhaq, Lck, Pik3cd, Gm2710, Lpar6, Rpl31-ps17, Eef1a1, Rpl32, Cbx3, LOC75771, Gm15085, Sell, Gm5643,
D19Ertd409e, Capza1, Rps16-ps2, Coro1a, Rps4x, Gramd1a, Cdkn1b, LOC100503721, Itk, Nek9, Mllt3, Sash3, Myh9, D730035F11Rik, Rps20, Mknk2, St6gal1, 6720418B01Rik, Actr3, Gm16409, Itgb2, Fam78a, Gnai2, Ttc28, Slc28a2,
Hnrnpa2b1, Atp1b3, Rpl14, Rpl4, Rpl22, Luc7l3, Rps8, Mylip, P2ry10, Tgfbr2, LOC630855, AI467606, Smad4, 1200015M12Rik, Nup153, Arhgap45, Gm3579, Slc12a7, Rbm7, Cd96, Trav12n-2, Ablim1, Rps28, Gm10268, Eef2,
Rpl13, 2310035P21Rik, Rps15a, Kpna4, St8sia6, Ddx17, Dhx15, Macroh2a1, Gm10269, Fam107b, Rps24, Rapgef6, Rps9, Fth1, Fxyd5, Msn, 1700091H14Rik, AI314760, Abcg1, Pdcd4, Dgkz, Bptf, Rflnb, Mela, Lpxn,
Laptm5, Atp5f1b, Mgst2, Tprg1l, Rpl14-ps1, Rps13, Rplp0, Stk26, Foxp1, LOC100044627

Down-regulated or lower (315):
2410006H16Rik, 2700079J08Rik, ADSS, Alkbh6, Arl6ip5, Arpc1b, Arpc2, Atp10d, Atp5f1d, Atp5mc3, Atp6v0c, Atp6v0e, Atp6v1f, AU020206, AW112010, B2m, Bex3, Birc3, Bud31, C030046G05, Calm2, Calr, Card6, Ccnl1, Ccnl2,
Ccr7, Cct5, Cd2, Cd3d, Cd3g, Cd53, Cd69, Cd9, Cdk11b, Cdk2ap2, Cdt1, Chchd2, Ciao2b, Cks2, Clec2d, Clk1, Cnbp, Cox14, Cox5b, Cox6a1, Cox7a2, Crbn, Crem, Crip1, Csnk2b,
Csrnp1, Ctss, Cyba, D8Ertd738e, Dad1, Degs1, Dhx40, Donson, Dusp1, Dusp2, Dynlrb1, Dyrk2, E430024C06RIK, Egr2, Eif1, Eif4a1, Eif5, Elovl5, Emb, Erdr1x, Erh, Fau, Fnta, Fos, Ftl1,
Gabarap, Gadd45b, Gas5, Gch1, Gimap3, Gimap4, Gimap6, Gimap7, Gimap9, Gm10221, Gm12481, Gm13430, Gm16374, GM19420, Gm5526, Gm6788, Gm7334, Gm8225, Gm8369, Gmfg, Gnl3, Gpbp1, Gpr171, Gpr18, Gramd2b,
Grap, H2-D1, H2-K1, H2-L, H2-M3, H2-Q6, H2-Q7, H2-Q8, H2-T22, H2-T23, H2az2, H3f3a, Hax1, Hexim1, Higd2a, Hnrnpc, Hnrnpdl, Hsp90ab1, Hspa5, Hspa8, Icos, Ier2, Ifi209, Ifi27, Ifi27l2a,
Ifi47, Ifit1bl1, Ifngr1, Ifrd1, Igtp, Ikbke, Il2rg, Irf1, Irgm2, Itm2a, Jtb, Junb, Kdm2b, Kdm6b, Klhdc3, Laptm4a, LOC100048552, LOC100504949, LOC665506, Ltb, Ly6a, Ly6c1, Ly6e, Magoh, Mir17hg,
Morf4l2, Mrfap1, Mrpl32, Mrps18c, Mrps34, Ms4a4b, Ms4a6b, Myl6, Naca, Nap1l4, Ndufa1, Ndufa13, Ndufa3, Ndufb11, Nfkb1, Nfkbia, Nfkbid, Nfkbiz, Nlrc5, Nme2, Myc, Nop10, Nop53, Nop56, Npc2,
Nr4a1, Nr4a2, Nr4a3, Nxf1, Nxpe3, Oaz1-ps, Odc1, Oser1, Paip2, Pcbp1, Pcna, Pfn1, Phlpp1, Pim1, Plaat3, Plcxd2, Pnrc1, Polg2, Polr1d, Ppia, Ppib, Ppp1ca, Ppp1cc, Psenen, Psma2,
Psma4, Psmb4, Psmb8, Psmb9, Psmd8, Psme1, Psme2, Ptma, Ptp4a2, Rabac1, Ramp3, Rel, Relb, Rell1, Rgs2, Rhog, Rilpl2, Rnaset2a, Zfp36, Rp9, Rpl10, Rpl17-ps10, Rpl18a, Rpl19, Rpl23,
Rpl24, Rpl26, Rpl28, Rpl31-ps12, Rpl36a, Rpl38, Rpl41, Rpl6, Rpl7a, Rpl8, Rplp1, Rpp21, Rps11, Rps19, Rps2, Rps26, Rps27rt, Rps3, Rps5, Rps6-ps4, Rrad, Rundc3b, Samd9l, Samhd1, Sap18b,
Sdhaf1, Sdhb, Sec61g, Selenok, Selenow, Slc25a3, Slc25a5, Slc38a2, Slfn1, Slfn2, Snhg1, Snhg12, Snhg6, Snhg8, Snrpd2, Sod1, Sqstm1, Srgn, Srp9, Srsf2, Stat1, Stat4, Stat6, Stk17b, Stmn1,
Sub1, Sumo1, Sumo2, Supt4b, Tagap1, Tceal9, Tcp1, Tcrb-J, Tgif1, Tgtp1, Timm13, Timm23, Tma7, Tnfaip3, Tnfrsf18, Tnip1, Tpm4, Tpt1, Traf1, Trav9d-3, Trir, Tsc22d1, Tuba1a, Tuba1b, Tuba4a,
Tubb2a, Tubb5, Txn1, Ubb-ps, Uba52, Ubxn1, Uqcrb, Uqcrh, Vcp, Vps28, Vps37b, Ywhah, Zc3hav1, Zeb1, Zfp36l1
